Gene set: FUT3
Species: Homo sapiens
Database: Harmonizome dataset LINCS L1000 CMAP CRISPR Knockout Consensus Signatures
Link: https://ncbi.nlm.nih.gov/gene/2525
Set type: gene perturbation
Association: gene-gene associations by differential expression of gene A following perturbation of gene B
Measurement: gene expression by L1000 assay

Increased expression (250):
KCTD12, NPTX2, KLF4, GUSBP3, SPRY2, SERINC5, MMP12, MAP2K6, ATP8A1, TSPAN8, CADM1, MYO1B, ZNF652, C2CD5, TARBP1, MYH11, CST3, IFI27, EPS8, DUSP1, ITPR1, SKIC8, KIF20A, CD200, GLUL,
IRS2, BCL11A, SLC12A2, CYB5A, TTN, SPINK1, S100A10, ESRP1, ITGA6, TSPAN7, TNNC1, EMP1, SERPINA1, GDE1, RPS6KA3, TBX2, TRPV2, GPC3, JUNB, FXYD3, FZD10, TSC22D1, ANKS1B, TAGLN2, PRSS3,
PLEKHA5, MID1IP1, DES, DKK1, ACTG2, ARL6IP5, ENPP2, LYST, DPYD, COL15A1, BEX3, SPINK2, LGR5, MECOM, YBX3, LGALS4, MTUS1, PAM, SRSF1, SFTPC, NVL, RGCC, KLF5, ME2, MAB21L1,
ARGLU1, SNAI2, MPZL2, RAB25, NHS, WFDC2, LEF1, RNH1, RBFOX1, GSN, CHRNA3, TFF3, NUPR1, ZW10, IFRD2, RNF128, DACH1, AHR, AOPEP, C4BPA, ATP1A1, RNFT1, MAP7, ROBO1, SERPINB1,
NCK1, SNAPC3, CDKN2C, CAVIN3, SERPINB5, CCNG2, FCN1, FOXA2, NELL1, USP13, C4BPB, CEACAM6, FILIP1L, DUSP10, CD99, SERPINF1, COXFA4L2, DAZAP2, MAB21L2, PHB2, NUSAP1, USP6NL, PTGER4, AGR2, SLIT2,
SLC25A6, TPI1, PRPH, SPON2, AUTS2, BLTP2, NEK7, OXSR1, JAK2, BTG1, HDHD5, DMBT1, FAR2, SFTPD, PCP4, TGFBR2, MYOF, DYNLT3, APOLD1, RAD23B, NAGK, ATG3, PKIA, CHP1, DERA,
ZNF589, EXPH5, RIOX2, PPP1R15A, ATAD2, APOB, FKBP5, TWIST1, NARS2, DMD, MAOA, ANXA2P2, APOA1, FGL2, DLG1, CST1, GSTA1, OXA1L, ZNF207, MME, ZIC1, HOXB6, APLP2, APH1A, F12,
SPINK5, LAMA4, TMEM158, TESC, BCL6, BEX4, TLR4, EIF2S3, ATP6V1B2, LGALS2, GASK1B, ST14, TMPRSS4, SVIL, ANKRD10, MCTP1, LGALS3BP, STMN2, APOC3, MYL1, TMEM260, FN1, NRN1, IGFBP2, ASAP1,
ADSL, IDH3A, HIRA, SRSF10, PDIA3, ZNF160, MYBPC1, EPB41L4B, RAB1A, AP1S2, MEIS1, CD9, SDHD, HSPB8, HACD3, ANGPT1, NFE2L2, ARHGAP29, CALML3, FGR, FOLR1, PMP22, NREP, RNF43, CEMIP,
RSRP1, LAMA2, STRAP, CLEC2B, GPA33, LRRC37A3, DEFA5, CD1E, PPP2CB, PTPRM, PPIB, PKN2, WSB2, ABHD17A, CD1B, SPRY1, DDR2, COMT, BAG3, GIT2, ZBTB35, GNAQ, SMAD4, SLC27A3, MGST3

Decreased expression (250):
PCNA, TXNDC9, CASP10, LTF, CYP1B1, KRT7, NPY1R, COL11A1, UCP2, MT1F, RRBP1, SRGN, KCNJ16, EFHD1, MAN1C1, MT1X, CCN2, DIPK1A, SDC1, KAZN, CCL5, PLAAT4, MT1H, MT1HL1, EIF5B,
CDS2, ITM2C, SCRG1, AGRN, MAMLD1, LAPTM5, FOXG1, IGF1, POU2AF1, ST6GAL1, STAT4, KRT81, PPIF, CFB, PBX1, AQP1, RUNX3, LAPTM4B, CDC20, S100A8, SEMA4C, MMP10, DDIT3, INAVA, CD74,
CSGALNACT1, BBOX1, FOXO1, GPRC5B, YTHDF1, RORA, TUBB2A, MT1G, ITGAV, HBD, RFC5, TAPBP, SIRT3, RASGRP1, PIM2, TNFAIP8, SFRP1, CXCL14, KRT23, SLPI, NOTCH1, GRAMD2B, PUF60, INPP4A, GPR171,
OPTN, VOPP1, HCLS1, COL5A2, NSDHL, TMEM255A, CCND2, MFAP5, ADCY2, PON2, S100P, MT1E, NINJ1, RCAN1, UGDH, DEFB1, SLC39A14, TNFAIP6, KLRB1, NAT1, IGFBP4, BBOF1, OLIG2, TCF7L1, POR,
MFAP3L, GALNT1, SAMSN1, JCHAIN, PANK2, SERPINB9, EPS8L2, ISLR, VAMP8, CXCL12, WFS1, SLC2A10, JAG1, LCAT, MFGE8, UGCG, TNFRSF10B, SEC24A, CPM, NAMPT, APLNR, TIMP4, PDE4A, ID4, PTPRZ1,
PIK3CD, COL4A5, OLFML3, CYRIA, PLAAT3, EREG, CYTIP, PNMA8A, MSMB, CAB39, TSLIG3A, TUBA4A, MCM6, DCUN1D4, GFAP, NKX2-2, CRISPLD2, SCUBE2, THBS1, GPR137B, NSMF, GYG2, BGN, SLC22A4, MT2A,
CD38, TAB2, COMP, CRYAB, CDK14, PRDX2, CBFB, VBP1, PRKD2, COL5A1, CCL4, PADI2, TRPS1, BLVRB, SALL1, KCNJ15, TNFRSF17, PTPRD, GZMK, MARCHF8, SEC16A, NXN, VTCN1, PCGF2, SLC30A1,
CYP24A1, PDGFD, PLAAT1, AKR7A2, CLC, TRIM22, DDRGK1, VEGFA, VCAM1, AHSP, POFUT2, PIM1, COL18A1, C3, FGFR3, FAM107A, SLC23A2, CHST1, AMPH, H2AC6, PIN1, AFF1, SMOX, CA2, CX3CL1,
ERBB2, UROD, TNIP1, PLAT, VRK1, SLC46A3, PKP4, SPCS3, BRD4, PSMD14, FTH1, BPGM, TP53I11, ISYNA1, FABP7, E2F3, SCGB2A2, EPB41L1, CD53, PMP2, GRB14, CHI3L1, MICB, NCAN, RARRES1,
MEAK7, TM9SF3, PTGS2, PLTP, DBN1, HSPA13, BET1, GLDC, TNFAIP3, PLP1, WBP1L, UPK1B, PALM, PDCD4, RELB, CP, CSNK2A1, SLC6A8, ESF1, DDHD2, SLC25A13, GPR183, VCAN, CCPG1, CHRDL1
